Cell-essential genes in WM266-4
Homo sapiens, BioGRID ORCS

To identify gene hits at an FDR < 0.05, ORCS estimated FDRs for the CERES Avana dataset using customized gold-standard positive and negative sets of genes. The custom positive set included genes essential in at least 90% of cell lines in both the CERES Avana dataset (PMID:29083409) and the 10 lines included in Bertomeu et al. (PMID:29038160). The custom negative set included genes essential in zero cell lines from one of the two datasets and in <=10% of the other dataset.

Cells: WM266-4 (Melanoma Cell Line)
Setup: Timecourse, 21 Days
Phenotype: cell proliferation
Library: Avana (CRISPRn, knockout, Cas9)
Format: Pool, negative selection
Genes scored: 17670
Analysis: CERES
Hit criterion: Score.2 (FDR) < 0.05
Study: Meyers RM (2017), PMID 29083409

Hits (2086):
RAN, RRM2, CDC123, RPL37, EIF2S1, PSMD7, PSMD14, UTP4, PSMB3, MYC, RPL23, FARSB, EEF2, ALG2, PSMA6, PSMB6, CCT3, YRDC, RPL12, RPS20, ETF1, RACK1, KPNB1, TBC1D3C, YARS1,
SARS1, AIRIM, POLR2L, TARS1, VCP, DBR1, PSMA1, SNRPB, WDR82, SS18L2, SNRPF, CCND1, DPAGT1, BUB3, PSMB4, RPS11, CDC23, SNRNP200, NIP7, CDK7, POLR1C, MAK16, CDCA8, SNRPD1, DONSON,
THAP1, CHAF1B, RRM1, WEE1, WDR43, DYNLRB1, PAFAH1B1, ATP6V0C, KIF11, GINS2, MED30, COPA, DTYMK, PSMA3, PSMB5, CDC16, POLR3A, ESPL1, SNRPE, COPB1, TXN, PHF5A, ATP6V1B2, XAB2, HNRNPK,
PDRG1, TRMT112, RPL8, EIF2B3, PPWD1, RPP21, PCNA, LTO1, RPL10A, SF3B5, ANKLE2, RPS13, RNGTT, SFPQ, SF3A1, UTP15, LSM2, DDX49, PRPF19, TAMM41, SF3B4, NELFB, AURKB, RNPC3, DDB1,
VPS25, TIMELESS, POLR2B, TXNL4A, LUC7L3, ELOB, PSMD4, RPL9, CCT4, POLR2E, POLR3H, FAU, SAE1, MTBP, TRNT1, SRSF2, SRSF7, DDX55, MASTL, COPB2, EIF3A, RPL27, CDC45, AARS1, MIS18A,
PRPF8, RPS9, RUVBL1, POLR2I, ANAPC11, POLR2J, LYRM4, YARS2, RUVBL2, POLR3K, CIAO1, CSNK2B, LONP1, RPS6, SMU1, GUK1, RSL24D1, NCAPG, NEDD1, PLK1, COPG1, SNRPD2, PDCD2, CPSF4, MTOR,
CDC20, ATP6V1F, RFC3, GINS1, SF1, RPS3, RPL4, POP5, EIF3CL, SNAPC1, GPN2, MED11, CENATAC, TINF2, FBL, SMC2, WBP11, SPOUT1, LRR1, MMS22L, INTS3, EIF3G, BIRC5, PRELID1, DDX56,
CDK1, PRPF31, RPL14, RPS29, SSU72, OSGEP, RBM8A, RCC1, NCBP2, NUDT21, INTS11, SF3A2, RPL24, PFDN2, SNRPA1, NARS1, NEDD8, DNAJC17, PUF60, TUBGCP2, MCM5, ELP5, NACA, SRBD1, PSMD6,
ALG11, RPS17, POLR2D, PRPF38A, SYS1, POLE2, PELP1, SNU13, DUT, MED8, RBM14, MCM2, HSPA9, CHEK1, WDR18, EIF4A1, CDC27, RPL5, TIMM10, SF3B3, PSMA7, PSMA5, EIF1AD, RABGGTB, RPL7,
PWP2, CPSF1, RPA1, ALDOA, ACTL6A, RPL11, PSMD3, RPL19, GEMIN5, DNAJC9, SPC24, RFC2, XRCC6, PAK1IP1, RPS16, TCP1, CDC7, BRF2, SEC61A1, RPL18, PHB2, ZPR1, PSMG4, CDAN1, TOP2A,
SAP30BP, RPS19, DTL, RPS15A, PSMC5, PSMA2, SUPT5H, NSF, RAE1, RABGGTA, DHX37, POLR2C, ATP6V0B, NCAPD3, U2AF1, RPL27A, TAF1C, GTPBP4, TRRAP, CENPW, ELP1, DDX41, RPLP0, MRPL21, SBNO1,
POLE, VHL, CNOT3, CIAO3, RPL18A, SUPV3L1, PDCD11, HSPE1, PPP4C, CHMP6, CDC5L, RPS25, EIF3E, MED1, CHAF1A, CTCF, NOL10, ROMO1, INTS9, GTF2B, SDE2, SNAPC3, URB1, MARS2, XRN2,
RRP12, PFDN6, POLD3, CSE1L, KARS1, ELP6, POLR2A, RPL31, UBE2M, RPP40, ACTR2, PAM16, TSR1, WDR74, SOD1, LETM1, CFAP298, HYOU1, NFS1, USP36, PFN1, MTREX, BRIX1, RSL1D1, PPP2CA,
DCTN5, TBC1D3H, NOL9, TAF6, CHERP, RAD9A, EXOSC6, RPS27A, NOC3L, TUT1, DNM2, NHLRC2, MAPK1, UTP20, SMC3, SRSF3, NOP2, ZMAT2, WDR1, KRR1, PSMD13, PGS1, RPL3, ECD, DPH3,
IMP3, NUP93, RPS24, COPZ1, SUPT6H, FOXD4, CRNKL1, TTC27, MDM2, ARMC7, EXOSC8, PRIM1, SMARCB1, NDC80, QARS1, PSMA4, ANAPC4, RPLP2, SLU7, INTS6, DDX47, RPS12, WNK1, U2AF2, HSPA5,
GGPS1, VARS1, SNRNP25, ATP6V1A, CHD4, NCBP1, XPO1, BYSL, ORC6, RPAIN, SNAPC5, DHX8, RBM22, DDX54, GSPT1, HEATR1, AURKA, ZNHIT2, SOX10, MCM4, TRIAP1, RPL7A, PSMC3, EFTUD2, HAUS5,
RPS14, CENPN, CDIPT, H3C15, DYNC1I2, WDR5, NOP56, PSMG3, AFG2B, ECT2, DHX33, TOMM22, ATP6V1G1, SAP18, SNRPC, WDR55, CARS1, RPA2, SBDS, PMPCA, RPS8, HARS1, COPS5, COPS6, PSMD1,
MCM7, EIF5, RRS1, BUD23, MRPL43, IARS1, UBTF, UBL5, NUS1, PRPF38B, IMP4, SMG1, DHX15, BUD31, PCBP1, RACGAP1, EIF4A3, NOL6, PPIH, CLNS1A, CCT2, SF3B2, KTI12, PRPF6, PPP2R1A,
DHPS, ARCN1, RPL32, EIF3I, MDN1, ANAPC2, RBM25, ISY1, RFT1, FNTB, NUP133, MVK, ARL2, UQCRH, CENPK, RPS18, SLC39A7, TANGO6, UBA2, ATP5ME, PTPA, TBCB, EIF3M, ELL, EIF3H,
NMT1, RPL17, PPA1, SNRNP35, GPN1, MLST8, WARS1, TNPO3, GTF2H4, TERF2, ELP3, MRPS23, RBBP5, NOC4L, DHDDS, SASS6, UFD1, SCAP, CHMP5, MNAT1, IPO13, H2BC11, POLR1A, TRAPPC3, SNAPC2,
MRPL10, RPL13, MRGBP, PRC1, ATP2A2, RPP30, MRTO4, CACTIN, HNRNPH1, MRPL38, DDX10, CDK9, TONSL, CLTC, TAF5, MRPL57, RPS3A, CEP43, BMS1, CNIH4, PRMT1, MARS1, ARIH1, USP5, RAD21,
MSTO1, INCENP, RBM17, TUBB, MED28, HIRA, NOP16, EIF3B, POLD1, NAA50, DYNC1H1, DCLRE1B, ILF2, TBL3, HNRNPU, HAUS1, WDR75, SF3A3, NAPA, LCMT1, NUP43, KIF23, EIF6, IPO9, CWC22,
YJU2, UTP3, SEC13, ZBTB11, RPA3, GARS1, POLR3B, GAPDH, WDR77, MRPL39, RPL37A, MRPL33, GTF2E1, BUB1B, ERH, THOC3, NUBP2, CDC37, ALG14, EIF5A, BRAF, RPL35, SNRNP70, MED26, SNW1,
NELFA, RMP64, TIMM13, MAD2L2, PHB1, SRP54, CTDP1, CCNA2, EIF3F, WDR12, NUF2, BRD4, CDT1, COPE, NRBP1, PGD, CUL2, PLA2G10, KIF18A, ACTR8, HMGCS1, MRPS21, UBIAD1, UBE2I, SF3B1,
PMVK, HARS2, PRPF4, POLR2K, SNRPG, TOP3A, AK6, ARF4, NDUFAB1, EXOSC4, GFER, PTPMT1, SON, ALG1, NPLOC4, PMF1, EMC3, TPX2, YBX1, SSRP1, SPC25, CLP1, CPSF3, NUP85, ZCRB1,
RPS15, RBBP6, HINFP, RICTOR, EIF2B2, MRPL18, CCNH, SRP72, PRELID3B, TRAPPC4, MOCS3, RBM19, PSMD2, MIS18BP1, EXOSC10, RPS28, ILF3, CHMP4B, SHQ1, RPN1, TICRR, RIOK2, SYF2, MED17, TERF1,
NCAPH2, EARS2, IARS2, GEMIN4, MVD, USPL1, GTF2A2, PMPCB, CHCHD4, GPN3, FCF1, U2SURP, IPO7, SRSF11, NIFK, DDX18, PPAN, SMN2, EIF4E, DDX23, PRPF3, THOC7, TBCA, KRI1, NAT10,
MED9, PTCD3, LSM8, PSMD12, STRAP, NOP58, SMARCE1, EXOSC2, SLC7A6OS, MRPL15, PSMG1, NUTF2, EP300, NAE1, GINS4, INTS5, GGTLC2, ZNF830, ZEB2, ATP5F1E, ELP2, NVL, KANSL3, ELAC2, ZMYND8,
OIP5, MRPS6, EIF4B, CYCS, GINS3, EXOSC5, EIF3D, RPL36, RRP1, SRFBP1, EBNA1BP2, TSEN54, WDHD1, HNRNPC, HSPD1, RBBP4, RPE, COQ4, PSMC1, VMA22, ST20-MTHFS, VIRMA, SMG6, ZMAT5, PYROXD1,
POLR2G, CRCP, NRF1, H2BC14, RARS2, CDC42, XRCC3, DMAP1, PPARGC1B, SRSF1, RPAP1, MMS19, CIAO2B, INTS8, CKAP5, ISCU, FIP1L1, RTCB, ZNF207, RPTOR, DR1, PPP1R2, PPP1R8, NOB1, UQCRC2,
WDR73, PLK4, CHCHD1, RFC5, NLE1, ATP5F1B, INTS4, MBTPS1, AHCTF1, NOP14, RPAP2, GRPEL1, TIMM44, VPS28, MED22, CPSF2, MAT2A, EIF4G1, PABPN1, TEX10, NUDC, RIOK1, RPS23, TRAPPC1, RPL23A,
TPI1, DDX42, MCM3, PDAP1, AP2M1, TARS2, AFG2A, KIN, URI1, POLR1B, PRMT5, POLR3F, TP53RK, MED6, RPL6, TBCC, EIF2B1, CCT5, PPP6C, POLR1E, NSMCE1, TTI1, RNPS1, RAD17, GLRX5,
TRAIP, RPS5, MTPAP, CTU2, TAF7, GTF3A, RPL15, MRPL4, NMD3, PNPT1, MRPS11, TOMM40, SNRNP27, INTS1, GEMIN6, URM1, EPRS1, TMED7, IK, RCL1, HAUS6, ESF1, RAD51D, TEDC1, MRPL53,
NDOR1, FAM25G, NDUFS5, CEBPZ, ZNHIT3, DCTN6, TTC4, TXNRD1, RPS2, CDC6, PAXBP1, PSMB2, CDK11A, BANF1, UPF2, DARS1, MRPL55, DNAJA3, ATP5F1D, PSMB1, AP2S1, LSM7, SCFD1, CEP131, DIS3,
VMP1, GTF3C1, EMC7, DOHH, FAM86B1, AQR, MRPL9, HNRNPM, CCT8, EEF1G, TBX2, NDUFA6, YKT6, TOPBP1, NUBP1, NHP2, PCID2, RRN3, SMC4, SEM1, PSMD11, RPF2, RNMT, MRPL20, UBE2L3,
H2BC13, TUBG1, EGLN1, MRPL41, SUMO2, H2AC20, DUSP4, ATP5MF, MRPL16, NUP62, THG1L, HSD17B12, GTF3C6, MRPL12, ABCE1, SRP14, CCAR1, RPL34, NCAPG2, COPS3, CSTF1, CRKL, LRPPRC, GNB1L, LSM3,
FARS2, PCF11, MITF, RPP14, KCTD10, VPS13D, SPCS3, NAA15, METTL14, MRPL27, CYC1, CHMP2A, ADRM1, CCT6A, NUP160, GBF1, TOMM20, DNM1L, TTF2, MRPS12, TLN1, PCBP2, DDX24, NOP10, TELO2,
GJA3, RBM48, DCTN2, WDR7, MED20, PWP1, SGF29, COG3, UBA3, POLR2F, SYMPK, ISCA2, MRPS5, METTL16, TEN1, EXOSC3, AHCY, SRRM1, SMG5, PPP1R10, DNAAF10, CMPK1, CMTR1, GPS1, DAD1,
TOP1, MRPS9, SNAPC4, MCM6, RPL38, RPL26, TBCD, PSMC6, YEATS4, MRPL14, TMA16, GNL2, SOD2, HYPK, CAPZB, FMC1-LUC7L2, AQP7, PFDN1, NOL8, SEPHS2, SNRNP40, H2BC4, COA7, PKM, TSPYL5,
NOL12, JAZF1, FEN1, RRP15, ZC3H18, POT1, EEF1A1, RPS7, SNF8, CTNNBL1, UBR4, COX7C, MRPL17, SEC61B, NR2C2AP, NSA2, PES1, INTS7, METTL3, HNRNPL, MRPS14, MRPL28, MCMBP, RANGAP1, COX5B,
AFG3L2, PSMG2, LARS1, NSMCE3, TAF5L, PPP1R11, HJURP, SART1, MFN2, DDOST, CRLS1, NRDE2, THOC1, CIAPIN1, DHFR, FDXR, MRPL49, IFITM2, TNNT2, PSMB7, H3C13, RPLP1, PELO, KATNB1, DCTN3,
RMI1, MRPL1, TWNK, BCLAF1, POTEG, MED4, TADA1, HOXD13, NOP9, POLR2H, SENP6, IPO11, ACTR6, CENPA, SRF, FXN, SRCAP, MAU2, TUBGCP3, PPA2, SUPT16H, PREB, RBM39, PDPK1, PPP1R12A,
FBXW11, KRTAP4-2, SART3, MFAP1, LSM4, LARS2, GALP, VMA12, VRK1, COX17, CDC40, WDR70, LTV1, NUP205, MED24, ACTR1A, NFYC, TTC1, SLC35B1, HEMK2, RUMY2, SNRPD3, RGPD6, MRPL44, USP7,
TTI2, DDX11, PCYT1A, COPS4, GRWD1, VARS2, ZNG1B, ZBTB17, BOP1, AAMP, CENPT, UBE2G2, LRRC37A3, TRAPPC11, EIF2B5, BANP, SPCS2, SEH1L, PDCD6, MTG2, LSM6, ACLY, ATP6V1E1, ZBTB35, HSPE1-MOB4,
EIF1, PSMC2, OSTC, MED18, OTOP1, RPN2, PABPC1, CENPE, POLR3E, POLR3C, TGS1, BDP1, AKIRIN2, GMPS, TIMM29, EIF2S2, PSTK, RBMXL1, DDX21, MRPL45, PSMC4, ATP5F1C, LSG1, EP400, COX5A,
DERL2, KDSR, POLA2, DYNLL1, CINP, WDR48, SIN3A, MRPL36, RBBP8, MED7, ANKRD20A2P, FARSA, SRSF6, TSFM, FAF2, ZNF559, H2BC6, SETDB1, E4F1, KLHL11, KRABD5, ARMC5, PYM1, SCD, GOSR2,
TIMCC, WDR3, TEDC2, TPR, TOE1, DDX59, GTF2H1, ZC3H8, TUBGCP4, HEATR3, ATR, NUP88, NDUFAF8, SARS2, STX18, POLD2, ERCC2, ANAPC13, GNB2, PPME1, DDX27, HDAC3, CHORDC1, HAUS3, GMPPB,
GFM1, SKIC8, UTP23, TXNDC17, SOX9, NBEAL1, MRPL34, UTP18, TSG101, NDUFB6, ATRIP, SKA3, REV3L, TFRC, SRP19, H2BC10, XRCC5, FBXO5, HSCB, MRPS16, TAF2, EEF2KMT, MAX, SPATA31A6, HAUS4,
MICOS10, TRAPPC5, ORC1, NDUFB4, SFSWAP, SACM1L, NUP107, PPP2R3C, EMC1, GET3, MED23, NDUFB10, TRAPPC8, UBA52, COASY, GOLGA6A, ALYREF, BOLA2, ABCF1, NPAT, DDX51, PGAM1, COPS8, RAD51C, DDX20,
QRSL1, PI4KA, NDUFA11, TICAM2, UQCRFS1, POP1, MRPS26, STX5, TUBB8, SNUPN, MRM2, CD2BP2, INTS10, SDHD, MRPS18B, SLC25A3, ATL2, PPIL4, RPSA, ZNF492, H2AC13, MED10, PHAX, ICE1, TAF12,
NUP155, SMC5, NUCLEOLIN, NBPF11, TAF10, ANKRD49, TIMM23, MRPL23, MRPL40, COP1, MYBBP1A, 729574, RBAK-RBAKDN, CSTF3, RTTN, AARS2, METTL17, SEC61G, POGZ, CCNK, RPL30, IFITM3, CTU1, DOLK, NOPCHAP1,
PPIL2, HAMP, HMGN2, NAF1, SF3B6, PTPN23, RAC1, BTF3, NDUFA8, KAT8, MRPL35, CDK4, ZSCAN20, SEC63, BUB1, CENPH, ARGLU1, THAP11, STIL, TUBA1C, STAMBP, ARPC4, SMC6, MRPL54, ANAPC5,
UQCRB, MRPL13, CFDP1, FASN, H2AC4, MPHOSPH10, TUBGCP5, UTP25, URB2, RPS21, H3-3A, NDUFS1, SURF6, EXOSC7, UQCC1, UBC, ZNG1C, ACTR5, NBPF3, ALG1L1P, KIF20A, INTS14, POLG2, UFM1, ADSL,
RSRC2, ISG20L2, HSPA14, BCS1L, TAF8, RBM28, NOL7, MRPS27, COX6C, FKBP4, EMC2, KAT5, PPP2R2A, ANAPC1, ADNP, NDUFS8, METAP2, NDUFAF3, BHMT2, TIMM9, XPO5, PIK3CB, PNO1, PHF12, DNTTIP2,
H2AX, ADAT2, TFB2M, GTF2E2, MAPKAP1, FBXO28, NOTCH2NLA, PIK3C3, AGAP6, YPEL5, TPT1, POLR3D, NSUN4, EIF4G2, SNIP1, MED21, UQCC2, SNRNP48, ACIN1, PDS5A, TMEM258, YEATS2, MRPL3, PPP1R7, LSM11,
MCM3AP, SEPSECS, NDUFAF7, GTF3C2, PTK2, TFAM, NDUFA2, NPIPA1, GTF3C5, H2AC18, PRKRA, SRRT, HMGCR, OR4F4, PLRG1, CDK6, GTF2F2, MRPL50, MRPS35, PPP4R2, MRPL2, SPDYE1, LURAP1L, GNL3, NOP53,
TFDP1, TAF1B, PAGR1, WDR46, NUDT4, TXNL4B, YAE1, ATF4, STRN, H2AC12, FERMT2, TADA2B, KIF2C, NDUFB3, MANF, PPY, H2BC15, BRF1, TMED2, EMC4, EPN3, RRP7A, MRPS22, SDAD1, GRB2,
TIPRL, SUGP1, PRAMEF6, INTS12, RTEL1, EXOSC1, NFYB, EIF2B4, SRP68, DRAP1, MRPS25, KANSL2, DAP3, DENR, CEP68, PET117, MRPS18A, PITRM1, OLFML3, MRPS24, SLC25A26, H3C11, SDC1, ZNHIT6, DDX6,
PDCD7, GEMIN7, PDCL, KRTAP5-7, MRPL32, TTK, TAF6L, COX19, NCAPH, RCC1L, LCE1C, GLMN, UTP11, GSTT2B, C1QBP, ZWINT, SREK1, DPM2, SMNDC1, STAT5A, NXF1, ZCCHC9, USP10, NUP153, ATP6V1C1,
EEF1B2, TIPIN, KAT7, DHX9, MRPL58, PPP1R15B, MAGOH, PRAMEF17, CCDC59, MEAF6, NOA1, DET1, CTPS1, AASDHPPT, PFDN5, ACD, NPB, TPP2, COX15, CPOX, CCDC174, HAUS8, MYO1H, MRPS10, SLC31A1,
H2AC6, SETD1B, DNAJC11, NAA25, DNAJA1, COA6, TARDBP, RTF2, RHOQ, POLRMT, DHX36, NPIPB5, BORA, CSNK1A1, MRPS30, SINHCAF, SUPT20H, ACTB, TFIP11, PDE4DIP, NUP214, RTRAF, CLSPN, NUP98, NDUFB8,
TUBE1, MRPS31, MAD2L1, CHD1, CCS, NDUFB9, CWC27, NOC2L, NELFE, BRAT1, UBE2C, MRPL46, ZFP69B, FNTA, EXOC3, HLA-C, ACTR1B, CNOT2, NOS1AP, ARPC3, INTS2, PNN, NUCB1, TEPSIN, PAF1,
UPF1, POP7, TUBGCP6, ARFRP1, RPL22L1, DNAJC8, ELAVL1, WTAP, NCAPD2, CUL1, AKIRIN1, OR1E2, PSME1, ATXN7L3, RPAP3, GET1, MRPL51, TSEN2, NUP54, TADA3, KDM8, RAD51, MST1, CCNB1, UQCRQ,
RNF14, RFC4, PARS2, DDX46, OR1J1, DPY19L2, ZNF236, ARID1A, EWSR1, SETD1A, CEP192, POLR1H, ZNF816-ZNF321P, RPIA, RPL41, ZNF317, MIS12, ARID3A, PPRC1, HSF1, SPDL1, CDK2, PPIE, NAA20, PRDM10,
GADD45GIP1, ATP1A1, PRPF40A, NDC1, ZBTB7A, NDUFS2, PTDSS1, POLR1F, PPIA, KLC2, CCDC86, TSC22D2, DPH2, SRRM2, MRPS28, ITGB7, PSMD8, C9orf78, DICER1, UBE2N, ZNF622, SSBP1, ZNF687, FOXRED1, CAP1,
PRORP, VPS41, UBR5, CNN2, IFNLR1, POLG, H2BC3, ESS2, KRT10, PPM1E, COX18, PNKP, RCOR1, RPF1, BRCA2, RNF20, BARD1, NELFCD, POU5F1B, AMD1, CARS2, KCNA10, AATF, KIF14, STARD7,
MRPS2, BRD1, FASTKD5, OR6F1, OR2T3, BRPF1, RPS27, MRPL48, GABPB1, BCL2L1, ABHD11, RPL36AL, ERCC3, LINC03124, BPTF, SRSF10, GRSF1, INS, GTF2H2C, TAF4, COG8, H2AC8, NDUFA10, IFT70A, RNF40,
MRM3, MYBL2, MRPL37, ZNF254, SAMD4A, SUPT7L, UQCC3, CS, NPIPA5, CASC3, SKP2, TYMS, KCMF1, GSDMA, NOL11, CYB5R4, TFAP2C, DLG1, ACTR10, CTBP2, TCOF1, EDAR, RPL17-C18orf32, THOC5, INTS13,
NDUFB7, ATP5F1A, SLC25A10, SGO1, WDR25, NPIPB6, GLE1, RPUSD4, DHX16, TUBA1B, MTG1, YY1, MICALL1, COQ7, UQCRC1, TUSC3, RPL28, WDR24, ZNF335, MAP2K2, COQ2, PISD, HMGA1, NIPBL, PDCD5,
DAZAP1, OR4F21, RFFL, ATP6V1H, STN1, MED27, TPM2, SYNCRIP, HECTD1, CWF19L2, DDTL, ATP5MG, BRD2, OR5K2, CDC73, GLRX3, ZNF442, CBX1, MEPCE, SEC62, CENPS, USH1G, RANBP2, UBAP1, DNLZ,
LARP1, CTC1, CFD, CUL3, MYCBP, ETFB, NDUFS7, EED, EXOC7, DIMT1, DSN1, LENG8, NOLC1, DCTN1, SET, SLC39A10, ELP4, TFB1M, ACHE, KANSL1, KIF18B, EHMT1, RNF4, PSD4, ZFP90,
UBE2Z, UNC50, ZNF574, ACACA, FAM219A, GTF2H3, HAPSTR1, ARPC2, NPEPPS, COX11, SRP9, CCDC43, CYS1, NAPG, ANAPC15, KRTAP2-4, GOLGA8K, OR7D4, ZFTRAF1, VPS51, TMEM41B, GAR1, TRIT1, GCN1, MORC2,
ELOC, C3orf38, OGDH, RPL7L1, CTAGE9, WSCD2, FPGS, DDX28, PRAMEF5, MYADM, CTDNEP1, STRIP1, FTSJ3, APC, NDUFB2, DIDO1, CPSF6, MIPEP, IDI2, CFAP20, BRIP1, TAF3, ATP5PO, OXA1L, PFDN4,
MKRN1, YTHDF2, ICE2, NPM1, UCHL5, SDHB, CD101, GTF3C4, MTERF4, FRG2, SRPRB, MTRNR2L6, SLC39A5, EXOC4, SIGMAR1, GTF2H2, SUPT4H1, H3C1, CCNL1, COG4, TRIM28, HNRNPR, BRCA1, TSPYL1, MED19,
KHSRP, MTERF3, EXOSC9, MZT2A, IYD, TMSB10, MRPL47, PALB2, ELMO2, ADAT3, NAA35, VPS29, SERBP1, ZNF382, SEC16A, PI4KB, SMARCA5, DXO, GATC, CPNE7, FDPS, KIF20B, MSL1, RPS19BP1, MRPS7,
EPOP, SLC7A5, H2AC14, CRYBB3, IBA57, HS6ST1, LIN9, LIG3, DRG1, MED25, EIF3J, ANKRD54, MRPL19, ALX3, INO80B, METAP1, CDYL, C1QTNF4, EIF3L, TRMT5, SLC4A5, DEK, TADA2A, TRABD, UBXN4,
NOM1, ZC3H10, ELOA, CDRT15P3, CFLAR, FNBP4, MRPS34, SMCHD1, H2BC21, RARS1, TSEN34, NFRKB, SPRTN, ALG12, FAM32A, MRPL24, NAGLU, TRA2B, MTRF1L, TOR2A, AURKAIP1, RAC3, GAK, COQ5, CENPP,
PLEKHG3, USP17L5, SDHA, EMC6, COG2, CORO7-PAM16, LSM10, USP8, SKP1, SUGT1, ZW10, NSMCE2, TMEM184A, FBLIM1, NME6, VPS35, BTAF1, STK40, ATP6V0D1, BCCIP, FH, FGF10, CXCL14, MTRNR2L8, C17orf58,
ANKS6, TXNL1, COA5, FOXD4L6, LSP1, CSF2, OR1D2, WBP1L, NFATC2, DCTN4, TCERG1, TKT, DOCK7, CNOT9, SMG7, ORC5, DSCR4, NCKAP1, PCM1, DDX1, UBE2H, MEF2C, TBC1D16, ARL4D, BTF3L4,
FOXL2, LSM5, ABCB10, CRTC2, PDS5B, ZFC3H1, MRPL30, USP39, KEAP1, KRTAP4-7, TMEM127, SSBP3, ATP6V1D, NSD1, TMED8, GUCA2A, VWA1, TAF1D, ARRB1, SLX9, ABT1, FETUB, MED16, CRAMP1, INO80,
RIC1, VKORC1L1, METTL1, SARNP, CHLSN, MED29, CCP110, ZNG1E, NUMBL, TDP2, PCDH1, BRD8, BAP1, PPAT, MOG, ERAL1, ACO2, CHMP1A, TRUB2, PPP1CB, TRIM37, KIF22, PDCD6IP, SRPRA, ADPRS,
H1-4, KPNA6, UTP6, CCDC78, NDUFS3, DNAJB6, DDX5, COX10, SETX, OPA1, SLC2A1, ARMC6, C1orf216, TUFM, NSL1, WDR33, SCNM1, OR7A10, CDC26, RPUSD3, KCNJ4, GOLGA6L10, CCDC9, GATAD2A, CEP350,
NDUFAF6, CHTF8, PAICS, TBC1D3B, SAP130, OR2A1, PPM1G, NUDCD3, GLTPD2, TNFAIP2, SCRT1, EEFSEC, MED15, CACNB3, WDR26, RPP38, ACTG1, GTF2H5, SYT1, ARHGEF5, HCRTR1, ASB4, COXFA4, LRRC37B, PSME3,
MRPS18C, NDUFC2, DNMT1, GTPBP10, PTBP1, PRODH, SPDYE2, ACTR3, MAEA, CDS2, PKMYT1
